Organism: Rattus norvegicus
Source: Enrichr library DrugMatrix
Set type: genes differentially expressed in rat or human cells and tissues after a compound
Resource: https://ntp.niehs.nih.gov/drugmatrix/

Up-regulated or higher (271):
Nap1l4 Tm4sf4 Manf Zfand6 Selenop C5l1 Mrps35 Rpl18 Akap4 Farsb Ang Cyp2c6 Pabir1 Rpl29 Stmp1 Dgat2 Dram2 Pxmp2 Luc7l2 Scn4a Gbe1 Tmem11 Asgr2 Gsta2 Ibsp
Cox18 Gc Rps5 Atp6v0b Baat Ndufb8 Rnls Serpina3c Icam1 Avpr1a Rpl32 Maf1 Rps10 Glul Stt3b Smpdl3a Pklr Cfap20 Mtarc1 Uqcrc2 Atp5mf Dio1 Mcee Abca8a Mag
Alb Gk Nt5e Rad23b Fads2 Pole4 Fth1 Adora3 Cdo1 Cyp3a18 Mgst1 Capn15 Fam111a Psmd6 Bet1 Pcmtd2 Agt Vmp1 Ndufb5 Perp Cp Pigu Popdc2 Sigmar1 Lipc
Esd Immt Slc37a4 Fam162a Sert1 C7h8orf82 Acadm Cdc50a C4bpb Ahcy Prdx1 Os9 Rps15 Jade1 Serpind1 Kmo Mrps24 Dapk1 Selenow Nudt4 Pfdn1 Atp5f1c Lamtor4 Tmem14c Nqo1
Anapc2 Mgat3 Banf1 F5 Nr1h3 Nipsnap3a Rpl12 Rack1 Tsc22d1 Atp5mc3 Sorbs1 Nlgn2 Med1 Lamtor2 Ptgr2 Stard10 Tars1 Smad5 Ldha Pold4 Sars1 Apoa5 Fabp1 Vkorc1 Tmem256
Cideb Rpl35a Fabp7 Slc6a13 C10h5orf15 Sc5d Srd5a1 Rps8 Nptxr Serpina3n Rab5if Lamp1 Zfhx4 Naxe Pbld1 Retreg1 Gjb1 Rps6 Pkdcc Cops9 Spp2 Ugdh Itih4 Polg2 Irf2bpl
LOC120101643 Aadat Psmd3 Pacc1 Msrb1 Ei24 Hadh Tpt1 Rida Chst10 Slc10a1 Aldh3a2 Tsku Wfdc2 Uqcrh Vps29 Psat1 Rdh16 Mtss1 S100b Asic3 Hsbp1 Sqor Cpt1a Usp5
HSD3B Chpt1 Mrps23 Chchd3 Pnp UGT1A6 Npc2 Tceal8 Prph Msmo1 Acadvl Ghdc Lage3 Vps51 Rpl10 Pfdn5 Rcl1 Idi1 Rps17 Sar1b Mrps5 Cyp1a2 Fetub Sult2a1 Pigr
Aox1 Fads1 Smim14 Pecr Gch1 Tardbp Pgk1 Son Araf Rbbp7 Pc Faap24 Papss1 Gtf2h5 Tacr1 Rpl39 Rps19 Cyb5a Zc3h15-ps3 Mmp2 Pts Tmem9b Gsta3 Hbs1l Mrpl16
Rrbp1 Cmbl Nupr1 Epcam Eef1b2 Aadac Kmt2b Atp6v1c1 A2m Gusb Tnfaip1 Ubl3 Tollip Khk Ndufs2 Rnase4 Ccl22 Glod5 Comt Hspa8 Ndfip1 RGD1564906 Rps11 Gck Bach1
As3mt Rpl10a Cept1 Tgoln2 Fcna Eif2s2 Rps3a Cavin3 Apoe Dync1i2 Hmga2 Apoa1 Alcam Fzd5 Puf60 Dazap1 Rpsa Clta Pyroxd2 Ephx1 Ivns1abp

Down-regulated or lower (329):
Abcc6, Acaa1b, Acaa2, Acadl, Acads, Acly, Acox2, Acp2, Acsl1, Acyp1, Adamts1, Adh1c, Adss2, Auh, Agxt2, Aif1, Aifm1, Akr1a1, Akr1d1, Alad, Amacr, Anapc5, Ankrd13c, Ankrd46, Ap2m1,
Apcs, Apoa2, Arf5, Arl1, Tat, Atp5mc1, Atp5mc2, Atp5pb, Azgp1, Babam2, Bckdhb, Bkgd, Bltp1, Bola1, Bsg, C18h18orf32, C1h11orf58, C1qb, C4bpa, C9, Ca3, Canx, Cbr4, Ccdc47, Ccl6,
Ccs, Cd14, Cd302, Cd63, Cd74, Cd99l2, Cdc42, Cebpa, Ces1c, Cfi, Chrnb3, Cib2, Cisd1, Clec4f, Clpx, Clu, Cmc1, Coa5, Copb2, Copz1, Cox5a, Cpb2, Cpn1, Crb3, Creg1,
Crem, Csad, Ctdsp1, Ctsc, Ctss, Cycs, Cyp2a2, Cyp2c11, Cyp2c22, Cyp2e1, Cyp2f4, Cyp3a23-3a1, Ddc, Decr1, Depp1, Derl1, Desi2, Dnajc24, Dnpep, Dpys, Ece1, Echs1, Emc10, Enpep, Enpp2,
Erlin1, Erp29, Ethe1, F10, Fasn, Fbp1, Fbxo9, Fbxw5, Fcgrt, Fgb, Fh, Ftcd, G0s2, G6pc1, Gamt, Gemin6, Glyatl2, Gmppa, Gnmt, Gnpnat1, Grhpr, Grpel1, Gstt3, Gucy1b2, Gys2,
Haao, Hacd2, Hacl1, Hal, Hao2, Herpud1, Hikeshi, Hmgcs1, Hmgn1, Hnrnpk, Hp, Hprt1, Hrg, Hsd17b2, Hsd17b6, Hsd3b7, Hspe1, Ifrd1, Inmt, Irf7, Isca2, Itih3, Ivd, Kat2b, Kynu,
Lamp2, Lcat, Lgals3bp, Lias, Lmbrd1, LOC100125365, LOC100910973, Lsr, Ltap1, Map2k5, Mat1a, Mbl1, Mdh2, Med25, Mfn2, Mgmt, Mif, Mocs1, Mpst, Mrfap1, Mrpl15, Mrps7, Mrps9, Mst1, Mtarc2,
Mtus1, Mtx2, Myd88, Nae1, Naxd, Ncl-ps1, Ndufa10l1, Ndufa3, Ndufa5, Ndufb10, Nedd4, Nedd8, Nfe2l2, Nherf1, Nipsnap1, Nit1, Nme1, Nme3, Nr1h4, Nrep, Nudt7, Oas1k, Orm1, Ostf1, P4hb,
Pah, Papss2, Pck1, Pdcd6ip, Pdia3, Pdia4, Pdia5, Pemt, Pgam1, Pgrmc1, Pitpnb, Plg, Plpp3, Plrg1, Pnpt1, Polr2g, Pon1, Ppa1, Ppie, Prdx4, Prelid1, Prkd3, Psma1, Psma4, Psma5,
Psma6, Psmb3, Psmb7, Psmc1, Psmc2, Psmd11, Psmd4, Psme1, Psmg1, Ptgr1, Pttg1ip, Rab11a, Rab38, Rab6a, Rarres2, Rbm25l1, Rbm8a, Rbp1, Reep6, Retsat, Rheb, Rnf10, Rnpep, Rpl23, Rpl6,
Rps20, RT1-Da, Scp2, Sdf2l1, Sds, Selenof, Serpina10, Serping1, Slc22a7, Slc25a10, Slc25a25, Slc27a2, Slc2a2, Slc38a2, Slc39a4, Slc7a9, Slco1a1, Slpi, Smpd1, Snrpel1, Sod1, Sod2, Sparc, Sparcl1, Spcs3,
Srsf5, Stac3, Stat2, Sub1, Sult1a1, SULT1C1, Sult1e1, Swi5, Taf11, Tbca, Tent2, Thnsl2, Timm10, Timm23, Timm8a1, Tle5, Tmbim6, Tmed10, Tmed9, Tmem176a, Tmem205, Tmem218, Tmem223, Tmem50a, Tmem97,
Tmpo, Tprg1l, Trim11, Tspan12, Tst, Tstd3, Txn1, Txndc12, Txnip, Ube2b, Ubqln1, Ugp2, Ugt2b15, Unc50, Upb1, Urah, Urod, Use1, Usp18, Vps25, Vtn, Wbp2, Wdr83os, Xirp1, Xpo7,
Xylb, Yipf5, Yrdc, Zfp36l1

Set: Modafinil-17.5 mg/kg in Saline-Rat-Liver-0.25d
